Gene set: Tubulin inhibitor 6_A-427
Species: Homo sapiens
Database: Harmonizome dataset Tahoe Therapeutics Tahoe 100M Perturbation Atlas
Description: Tubulin inhibitor 6 perturbation in A-427 cell line (Tahoe Therapeutics)
Set type: drug perturbation
Association: gene-drug perturbation associations by differential expression of gene following drug perturbation
Measurement: gene expression by RNA-seq

Increased expression (100):
- SCD (stearoyl-CoA desaturase)
- HSP90AA1 (heat shock protein 90 alpha family class A member 1)
- ACTG1 (actin gamma 1)
- HSP90AB1 (heat shock protein 90 alpha family class B member 1)
- SEMA3A (semaphorin 3A)
- HMGA2 (high mobility group AT-hook 2)
- YAP1 (Yes1 associated transcriptional regulator)
- RRM2 (ribonucleotide reductase regulatory subunit M2)
- ASPH (aspartate beta-hydroxylase)
- SEMA3C (semaphorin 3C)
- NLGN1 (neuroligin 1)
- TPM3 (tropomyosin 3)
- VMP1 (vacuole membrane protein 1)
- EHBP1 (EH domain binding protein 1)
- POTEF (POTE ankyrin domain family member F)
- JMJD1C (jumonji domain containing 1C)
- ERC1 (ELKS/RAB6-interacting/CAST family member 1)
- NHSL1 (NHS like 1)
- PCBP2 (poly(rC) binding protein 2)
- PITPNC1 (phosphatidylinositol transfer protein cytoplasmic 1)
- HSPA9 (heat shock protein family A (Hsp70) member 9)
- INTS6 (integrator complex subunit 6)
- HNRNPA1 (heterogeneous nuclear ribonucleoprotein A1)
- IMMP2L (inner mitochondrial membrane peptidase subunit 2)
- ENO1 (enolase 1)
- MACF1 (microtubule actin crosslinking factor 1)
- SPATS2 (spermatogenesis associated serine rich 2)
- MYL6 (myosin light chain 6)
- ANXA1 (annexin A1)
- PCDH9 (protocadherin 9)
- ADIPOR2 (adiponectin receptor 2)
- RAB7A (RAB7A, member RAS oncogene family)
- IPO7 (importin 7)
- ROBO2 (roundabout guidance receptor 2)
- GAPDH (glyceraldehyde-3-phosphate dehydrogenase)
- ZSWIM6 (zinc finger SWIM-type containing 6)
- DST (dystonin)
- DENND5A (DENN domain containing 5A)
- DCBLD2 (discoidin, CUB and LCCL domain containing 2)
- EIF4B (eukaryotic translation initiation factor 4B)
- MSRB3 (methionine sulfoxide reductase B3)
- KDM2A (lysine demethylase 2A)
- WWOX (WW domain containing oxidoreductase)
- ANKRD17 (ankyrin repeat domain 17)
- PDGFC (platelet derived growth factor C)
- LPP (LIM domain containing preferred translocation partner in lipoma)
- HERC4 (HECT and RLD domain containing E3 ubiquitin protein ligase 4)
- SERPINB2 (serpin family B member 2)
- HSPD1 (heat shock protein family D (Hsp60) member 1)
- HSPA8 (heat shock protein family A (Hsp70) member 8)
- DIP2B (DIP2 acetate--CoA ligase B (putative))
- USP34 (ubiquitin specific peptidase 34)
- ERO1A (endoplasmic reticulum oxidoreductase 1 alpha)
- AGAP1 (ArfGAP with GTPase domain, ankyrin repeat and PH domain 1)
- TAS2R14 (taste 2 receptor member 14)
- EIF4G1 (eukaryotic translation initiation factor 4 gamma 1)
- KDM4C (lysine demethylase 4C)
- HSP90B1 (heat shock protein 90 beta family member 1)
- LDHA (lactate dehydrogenase A)
- P4HB (prolyl 4-hydroxylase subunit beta)
- CUX1 (cut like homeobox 1)
- NEBL (nebulette)
- EEF1A1 (eukaryotic translation elongation factor 1 alpha 1)
- RAB10 (RAB10, member RAS oncogene family)
- IGF2BP3 (insulin like growth factor 2 mRNA binding protein 3)
- DNAJC5 (DnaJ heat shock protein family (Hsp40) member C5)
- ASXL2 (ASXL transcriptional regulator 2)
- HIVEP2 (HIVEP zinc finger 2)
- UAP1 (UDP-N-acetylglucosamine pyrophosphorylase 1)
- RABGAP1L (RAB GTPase activating protein 1 like)
- LRMDA (leucine rich melanocyte differentiation associated)
- ARID1B (AT-rich interaction domain 1B)
- MBD5 (methyl-CpG binding domain protein 5)
- LRBA (LPS responsive beige-like anchor protein)
- EXOC4 (exocyst complex component 4)
- TBC1D5 (TBC1 domain family member 5)
- EIF4G2 (eukaryotic translation initiation factor 4 gamma 2)
- KCNQ5 (potassium voltage-gated channel subfamily Q member 5)
- CALR (calreticulin)
- RERE (arginine-glutamic acid dipeptide repeats)
- WNK1 (WNK lysine deficient protein kinase 1)
- NPM1 (nucleophosmin 1)
- PRKCE (protein kinase C epsilon)
- KPNB1 (karyopherin subunit beta 1)
- ANKRD12 (ankyrin repeat domain 12)
- ANK2 (ankyrin 2)
- BPTF (bromodomain PHD finger transcription factor)
- LRRTM4 (leucine rich repeat transmembrane neuronal 4)
- ANKS1B (ankyrin repeat and sterile alpha motif domain containing 1B)
- ASAP1 (ArfGAP with SH3 domain, ankyrin repeat and PH domain 1)
- R3HDM2 (R3H domain containing 2)
- KRR1 (KRR1 small subunit processome component)
- RPS12 (ribosomal protein S12)
- PIK3R3 (phosphoinositide-3-kinase regulatory subunit 3)
- GJA1 (gap junction protein alpha 1)
- PMEPA1 (prostate transmembrane protein, androgen induced 1)
- ITGB1 (integrin subunit beta 1)
- CANX (calnexin)
- RCOR1 (REST corepressor 1)
- PTGES3 (prostaglandin E synthase 3)

Decreased expression (100):
TMSB10, VIM, AREG, SLC38A2, CELF2, RPS27A, ARL6IP1, RPS24, CALM2, FTL, EDN1, CXADR, KDM3A, OXR1, CLDN1, ATP5F1B, HNRNPA2B1, UBC, TAF1D, NEK7, ADGRG6, SLC25A36, RPL23, RPLP1, RPL6,
KLHL24, HNRNPH1, LMO7, KIF5B, TEAD1, RPL34, BTG3, ZNF217, PCNP, RPL32, SMURF2, RAB1A, EGLN1, YBX1, BIRC2, THOC2, RPS21, ECT2, TOP2A, PPP2R2A, NUCKS1, NPR2, RPS23, SEC62, CNRIP1,
BLTP2, CEP95, RPL8, EIF2AK1, RPL36, RAD21, NME2, RPS5, RBM39, THOC1, RPS19, MAP3K2, RBM27, MATR3, FUS, RPL31, MARCHF6, RPL11, CHD1, MDM2, CSE1L, DHX36, MYL12B, RSRC1, ERBB4,
TNPO1, WDR43, CNOT2, RPL12, CRISPLD1, RB1CC1, IPMK, ZBTB20, TMEM131, SYT1, PNISR, ARHGAP12, SERINC1, EIF1, WSB1, AFG3L2, POLR2A, NCEH1, CCND1, RPL26, DHX29, PRR11, MON2, SCAMP1, RPLP2
